Organism: Mus musculus
Source: Enrichr library HDSigDB Mouse 2021
Set type: gene signatures collected for Huntington's disease research
Resource: https://www.hdinhd.org/

Genes (13):
- Ank3 (ankyrin 3, epithelial)
- Celf1 (CUGBP, Elav-like family member 1)
- Eif5b (eukaryotic translation initiation factor 5B)
- Ergic2 (ERGIC and golgi 2)
- Fbxw7 (F-box and WD-40 domain protein 7)
- Naa35 (N(alpha)-acetyltransferase 35, NatC auxiliary subunit)
- Pdpk1 (3-phosphoinositide dependent protein kinase 1)
- Plekha1 (pleckstrin homology domain containing A1)
- Psd3 (pleckstrin and Sec7 domain containing 3)
- Ralbp1 (ralA binding protein 1)
- Rufy3 (RUN and FYVE domain containing 3)
- Srp72 (signal recognition particle 72)
- Thoc2l (THO complex subunit 2-like)

Gene set: Coexpressed Gene Module M3 From Cerebral Cortex PMID18849986
Study: PMID:18849986
